BRD-K47631316
Homo sapiens, Harmonizome dataset LINCS L1000 CMAP Chemical Perturbation Consensus Signatures

Set type: small molecule perturbation
Association: gene-small molecule associations by differential expression of gene following small molecule perturbation
Measurement: gene expression by L1000 assay

Increased expression (172):
IGF1, CFI, SP2, TNFRSF10B, SEMA3A, TMEM176B, OSR2, PIK3C2B, SERPINA5, ADGRG2, IL37, LIMS3, LAMA2, DSTYK, GPR153, LPGAT1, TMEM176A, ADAMTS9, ANXA9, GAS7, ZNF264, MEOX1, TRIM38, LACTB2, LANCL1,
TMUB2, CFH, MYDGF, FMO1, OGDHL, IL1R1, MAP4K1, VEGFD, GPR137B, SLCO3A1, HFE, GSTT1, MATN2, ABCA12, DYNC1LI1, TYMS, CCL2, SVEP1, IP6K2, KIFBP, MMP10, SEMA4D, SGPL1, SNX4, ANAPC5,
GUSB, ANXA13, ZNF217, ABCA8, HYAL1, BNIP3L, C1R, LUC7L3, FBLN2, CTSF, ARHGEF3, SECISBP2L, PPP1R16B, MMP26, ROBO1, UTP11, WBP4, BAZ2B, KPLCE, CBR3, VPS4B, RNF39, TWIST1, SEPTIN2, PMCH,
TMX4, ASCC3, FBLN5, CLN8, SERINC3, TNFRSF8, CAPZA1, COL14A1, NPY5R, ERBB3, PCK1, MAF, KBTBD2, DPEP3, PNPLA3, DEGS1, NHS, ALDH1A2, ERAP2, CXCL14, PRKAR1A, ZNF701, BTN1A1, OSMR, SLC30A1,
OBP2A, DYNLT3, PTHLH, PROS1, TSHZ2, SEC24C, ZNF721, DYNC2LI1, DAPP1, NAP1L1, PCSK5, LY6G6C, PHACTR4, ETNK2, EPB41L3, CARD10, MBD1, RASSF9, SPON2, NUP93, LRP4, C1GALT1C1, PTPN2, KCNK15, CDK17,
TFAP2C, FBXO21, F10, EBLN2, SEMA3B, DKK2, POLR1B, KIAA0040, HOXC6, ZMAT3, ERVMER34-1, ECI2, ITGA4, GAREM1, CREB5, GSS, RNF125, ACTR1A, EBI3, GPR171, GGCT, NR2C1, SNCG, SERPINA6, SECISBP2,
CLIC5, SCNN1A, ATP5IF1, RAMP2, ELAC2, STK17A, IFT54, SLC15A1, LGALS14, DSC1, TIMP1, LSM5, PIGZ, CLDN3, MTFR1, IL22, PKLR, CPSF6, OGN, ABCA5, YIPF3, IFI35

Decreased expression (193):
KDM5B, PDS5B, MPO, KIF5C, DPY19L2P2, TREM1, ZNF85, TSPOAP1, BCL11A, ZNF253, ZNF93, SIPA1L3, CAPG, MIR600HG, QTRT1, DCAF17, SLC4A4, EIPR1, HES1, RASGRP2, PITX1, BMPR1B, LTF, PTPRT, OSM,
ZNF692, SLC7A5, CAPN1, SLC20A2, FUT9, ARMCX4, HMGN1, AZU1, CA14, CLIC3, HSP90AA1, ACTR3B, S100A7, CD177, RSL1D1, ENTR1, BSPRY, INTS3, BANF1, ID3, CIB1, ZNF43, HEBP2, PPP6R3, S100A14,
ASMT, PRTN3, GGA1, ACTN1, EPCIP, MGAM, CRH, GRIA2, GABRB1, GABRD, PLA2G5, SPINT2, LYZ, PPP1R14B, ABCC8, KIAA0586, EIF4EBP1, SIDT1, NQO1, DLG4, KCNQ1, ID1, PADI4, ANGPT1, CD82,
WWOX, WDR55, NMB, YIF1A, GAST, ZNF276, MAP7D3, GNG4, IL4R, SCMH1, PRR7, KRT24, CEACAM6, BAHCC1, DGKI, MIR9-1HG, POLR2F, RNF121, DLEU1, CCRL2, SLC22A4, HIRA, PCSK2, MCM3AP-AS1, RPL23AP7,
RNASE2, ADCY2, SELENOW, SCN2A, ABAT, ADM, KCNMB1, RND2, PKD1, PRDM16, FXYD6, ANKRD36, SINHCAF, HMBS, ACOX2, ADGRA3, CCNB1IP1, PFKFB2, TSHR, CAB39L, SLC15A2, TAGLN, FEV, KLHL23, PAM16,
ATP8B2, MORF4L2, PIEZO1, MNX1, ARHGEF9, PPP4R3B, PLAAT2, FOS, CACNA1H, PGC, GSTM1, SRRM1, SERPINB8, LRP5, RRP12, PUS7L, UBA52, ZNF202, LINC01963, MRPL4, GFAP, ZNF117, OPRK1, ANXA6, TTLL12,
P2RX2, IGLL1, CEBPA, PDE8B, RPA4, INPP5A, WDR74, KCNN2, CDKL3, KRT19, RANBP1, PRELID3A, NCKAP1L, GGA2, POLE, MTA1, THADA, SIRPB1, CCDC85B, CD5, LSM14B, BID, EDDM3A, GHRH, ZNF556,
ARMC6, AHSA1, TPM4, LRRC14, CFAP74, GFI1B, SPRR1B, TAAR3P, ZNF208, CARS2, NEUROD6, UCP3, DEXI, PFN2, PAX9, FLNA, PPP4C, TADA3
